Organism: Homo sapiens
Source: Harmonizome dataset LINCS L1000 CMAP Signatures of Differentially Expressed Genes for Small Molecules
Set type: small molecule perturbation
Association: gene-small molecule associations by differential expression of gene following small molecule perturbation
Measurement: gene expression by L1000 assay

Increased expression (66):
- MT1G (metallothionein 1G)
- RGS5 (regulator of G protein signaling 5)
- DNAJB1 (DnaJ heat shock protein family (Hsp40) member B1)
- FOSB (FosB proto-oncogene, AP-1 transcription factor subunit)
- CA2 (carbonic anhydrase 2)
- ISG20 (interferon stimulated exonuclease gene 20)
- MMP12 (matrix metallopeptidase 12)
- HERPUD1 (homocysteine inducible ER protein with ubiquitin like domain 1)
- ACKR3 (atypical chemokine receptor 3)
- MT1H (metallothionein 1H)
- JUN (Jun proto-oncogene, AP-1 transcription factor subunit)
- VEGFA (vascular endothelial growth factor A)
- EGR1 (early growth response 1)
- PER1 (period circadian regulator 1)
- CD163 (CD163 molecule)
- DUSP2 (dual specificity phosphatase 2)
- CD74 (CD74 molecule)
- ID1 (inhibitor of DNA binding 1)
- DUSP1 (dual specificity phosphatase 1)
- SERPING1 (serpin family G member 1)
- HBEGF (heparin binding EGF like growth factor)
- HAPLN1 (hyaluronan and proteoglycan link protein 1)
- TIMP3 (TIMP metallopeptidase inhibitor 3)
- HSPD1 (heat shock protein family D (Hsp60) member 1)
- ATF3 (activating transcription factor 3)
- P2RX5 (purinergic receptor P2X 5)
- NR4A1 (nuclear receptor subfamily 4 group A member 1)
- HSPH1 (heat shock protein family H (Hsp110) member 1)
- MT1X (metallothionein 1X)
- MT1E (metallothionein 1E)
- PLPP3 (phospholipid phosphatase 3)
- MXI1 (MAX interactor 1, dimerization protein)
- IFI27 (interferon alpha inducible protein 27)
- PPP1R15A (protein phosphatase 1 regulatory subunit 15A)
- PLVAP (plasmalemma vesicle associated protein)
- EGLN3 (egl-9 family hypoxia inducible factor 3)
- GULP1 (GULP PTB domain containing engulfment adaptor 1)
- RCBTB2 (RCC1 and BTB domain containing protein 2)
- COL11A1 (collagen type XI alpha 1 chain)
- PDGFRA (platelet derived growth factor receptor alpha)
- HSPA1A (heat shock protein family A (Hsp70) member 1A)
- KDM3A (lysine demethylase 3A)
- HMOX1 (heme oxygenase 1)
- HSPA6 (heat shock protein family A (Hsp70) member 6)
- ZNF331 (zinc finger protein 331)
- TSC22D3 (TSC22 domain family member 3)
- GPNMB (glycoprotein nmb)
- ZFP36 (ZFP36 zinc finger CCCH-type)
- DDIT3 (DNA damage inducible transcript 3)
- BNIP3L (BCL2 interacting protein 3 like)
- SLC2A3 (solute carrier family 2 member 3)
- CHI3L1 (chitinase 3 like 1)
- CCN2 (cellular communication network factor 2)
- 1060P11.3
- SFRP4 (secreted frizzled related protein 4)
- FLT1 (fms related receptor tyrosine kinase 1)
- COXFA4L2 (cytochrome c oxidase hypoxia associated subunit FA4L2)
- PTPRO (protein tyrosine phosphatase receptor type O)
- RPL38 (ribosomal protein L38)
- MAFF (MAF bZIP transcription factor F)
- CCN1 (cellular communication network factor 1)
- PCDH9 (protocadherin 9)
- NEAT1 (nuclear paraspeckle assembly transcript 1)
- ADM (adrenomedullin)
- AKAP13 (A-kinase anchoring protein 13)
- RGCC (regulator of cell cycle)

Decreased expression (52):
- ADO (2-aminoethanethiol dioxygenase)
- AGR2 (anterior gradient 2, protein disulphide isomerase family member)
- APOD (apolipoprotein D)
- CANT1 (calcium activated nucleotidase 1)
- CCNA2 (cyclin A2)
- CD44 (CD44 molecule (IN blood group))
- COL13A1 (collagen type XIII alpha 1 chain)
- CRYBG1 (crystallin beta-gamma domain containing 1)
- DUSP6 (dual specificity phosphatase 6)
- FGF13 (fibroblast growth factor 13)
- FLRT2 (fibronectin leucine rich transmembrane protein 2)
- G0S2 (G0/G1 switch 2)
- HOXC6 (homeobox C6)
- ID2 (inhibitor of DNA binding 2)
- JADE2 (jade family PHD finger 2)
- KRT15 (keratin 15)
- LDHB (lactate dehydrogenase B)
- LGALS1 (galectin 1)
- MGP (matrix Gla protein)
- MSH6 (mutS homolog 6)
- MYBL1 (MYB proto-oncogene like 1)
- MYC (MYC proto-oncogene, bHLH transcription factor)
- NFKBIA (NFKB inhibitor alpha)
- NHERF1 (NHERF family PDZ scaffold protein 1)
- NIBAN1 (niban apoptosis regulator 1)
- NR2F2 (nuclear receptor subfamily 2 group F member 2)
- PDE4B (phosphodiesterase 4B)
- PLAAT3 (phospholipase A and acyltransferase 3)
- PLAAT4 (phospholipase A and acyltransferase 4)
- POLG2 (DNA polymerase gamma 2, accessory subunit)
- RARRES1 (retinoic acid receptor responder 1)
- RGS2 (regulator of G protein signaling 2)
- RRAGA (Ras related GTP binding A)
- SACS (sacsin molecular chaperone)
- SERPINB9 (serpin family B member 9)
- SERPINE2 (serpin family E member 2)
- SLC3A1 (solute carrier family 3 member 1)
- SOX9 (SRY-box transcription factor 9)
- SPARC (secreted protein acidic and cysteine rich)
- SRPX (sushi repeat containing protein X-linked)
- STEAP1 (STEAP family member 1)
- SUV39H1 (SUV39H1 histone lysine methyltransferase)
- TBC1D8 (TBC1 domain family member 8)
- TFF1 (trefoil factor 1)
- TFF3 (trefoil factor 3)
- TRAPPC3 (trafficking protein particle complex subunit 3)
- TRIM14 (tripartite motif containing 14)
- TSPAN13 (tetraspanin 13)
- TSPAN8 (tetraspanin 8)
- UGCG (UDP-glucose ceramide glucosyltransferase)
- VAV3 (vav guanine nucleotide exchange factor 3)
- ZBTB18 (zinc finger and BTB domain containing 18)

Gene set: BRD-A18725729_2-[(chloroacetyl)(4-chlorophenyl)amino]-N-cyclohexyl-2-(4-methoxyphenyl)acetamide_HCC515_6.0_h_10.0_um
